# TRAF2

Organism: Homo sapiens
Source: Harmonizome dataset CM4AI KOLF21J CRISPRi Gene Perturbation Atlas
Set type: gene perturbation
Association: gene-gene perturbation associations by differential expression of gene A following perturbation of gene B
Measurement: gene expression by RNA-seq

TNF receptor-associated factor 2. The protein encoded by this gene is a member of the TNF receptor associated factor (TRAF) protein family. TRAF proteins associate with, and mediate the signal transduction from members of the TNF receptor superfamily. This protein directly interacts with TNF receptors, and forms a heterodimeric complex with TRAF1. This protein is required for TNF-alpha-mediated activation of MAPK8/JNK and NF-kappaB. The protein complex formed by this protein and TRAF1 interacts with the inhibitor-of-apoptosis proteins (IAPs), and functions as a mediator of the anti-apoptotic signals from TNF receptors. The interaction of this protein with TRADD, a TNF receptor associated apoptotic signal transducer, ensures the recruitment of IAPs for the direct inhibition of caspase activation. BIRC2/c-IAP1, an apoptosis inhibitor possessing ubiquitin ligase activity, can unbiquitinate and induce the degradation of this protein, and thus potentiate TNF-induced apoptosis. Multiple alternatively spliced transcript variants have been found for this gene, but the biological validity of only one transcript has been determined. [provided by RefSeq, Jul 2008] (NCBI Entrez Gene Database, 7186)

Increased expression (201):
FAM167A, PAX9, PTH2, TYRP1, LILRB3, SIGLEC7, CHGA, NFAM1, ANKRD34A, C11orf87, AIFM3, ADTRP, SERPINE3, TREM2, IYD, SCGN, SLC26A9, IKBKE, TMEM176A, DCAF4L1, PDYN, PCDHB4, RGL4, ADAMTSL5, BSX,
THSD1, SP9, SPX, AIPL1, NMUR2, CENPK, TPRX1, MEIG1, RHOJ, ITGB1BP2, NEMF, PTGS1, GUCY2F, NLRP10, KIAA2012, KCNE1, DPPA3, PTK6, OXT, BFSP2, ACOT12, ANXA2R, CLEC12A, FAM90A24, PMIS2,
HTD2, TWNK, CLDN16, SOHLH1, TAF9B, TBC1D3L, C20orf202, SLC1A3, DEPP1, GASK1B, CCDC198, ZNF892, FAM240C, DUSP13B, RHEX, OR52P1, LY6L, UBE2L5, ODAPH, GPRASP3, WDR64, WNT16, TSPAN1, PCDHA7, IL12RB1,
IL36G, RLBP1, RS1, ZNF98, SLC22A14, LOC107986837, SIX6, C5orf58, CFAP99, TNFRSF19, GPR37L1, GATA3, LRRN4CL, ST3GAL1, BARX1, SLC9A2, TFEC, HOXC4, CYP2F1, OSBPL1A, CLEC2A, ARHGAP20, BPIFB4, OR13G1, TDRD10,
SLC47A2, HKDC1, CD53, HTR1A, CDH10, MSMP, KAZALD1, HAMP, ESPNL, CSTA, CST7, HSD17B13, CITED1, CCDC74B, KLF1, PAGE2, NDNF, RPS29, DHH, LHX5, SPRED3, SLC38A3, SAMD8, GSTA1, CRYBA4,
RASL11A, IL1A, MS4A7, PFN4, CD27, MUC17, SERPINA5, CCL15, BCO1, IL40, CLEC18C, SCNN1B, TMEM132E, ADGRF5, CXCR6, TGM6, CAMK2B, EIF3CL, ALLC, GPNMB, PTPN6, PTPN7, ZPLD1, MSANTD1, ZC3H11B,
SPINT4, NRGN, P3H2, DKK2, ASCL3, NLRP5, SPDYE2B, PIK3R3, GOLGA8N, LCP1, RUFY4, KPNA6, HSF4, MEIS2, KRT17, OR9Q1, BMX, LMOD2, PTGDR, PAXIP1, WFDC10B, ADRA2A, CBFA2T3, GXYLT2, SFTA2,
LRRN4, PAGE2B, NUTM2A, SLC25A52, H2BC21, NPY1R, TTC23L, XYLT2, ACAD9, APBA1, ZFP69B, NELL1, STN1, C20orf203, MED13, IFT80, CILK1, DENND2A, OLFML3, GCHFR, CHST9, SRC, WNK3, NDUFA1, RAB40B,
KIF26B

Decreased expression (89):
- TEDC1 (tubulin epsilon and delta complex 1)
- CASP6 (caspase 6)
- OLFM3 (olfactomedin 3)
- KCNE5 (potassium voltage-gated channel subfamily E regulatory subunit 5)
- NUDT15 (nudix hydrolase 15)
- TUSC3 (tumor suppressor candidate 3)
- B3GNT4 (UDP-GlcNAc:betaGal beta-1,3-N-acetylglucosaminyltransferase 4)
- NPTX1 (neuronal pentraxin 1)
- HBEGF (heparin binding EGF like growth factor)
- DCHS1 (dachsous cadherin-related 1)
- DHRS2 (dehydrogenase/reductase 2)
- STRADB (STE20 related adaptor beta)
- MLKL (mixed lineage kinase domain like pseudokinase)
- ASAH1 (N-acylsphingosine amidohydrolase 1)
- IER3 (immediate early response 3)
- NOXO1 (NADPH oxidase organizer 1)
- TASOR2 (transcription activation suppressor family member 2)
- PPP2R2B (protein phosphatase 2 regulatory subunit Bbeta)
- CDC42BPA (CDC42 binding protein kinase alpha)
- METTL5 (methyltransferase 5, N6-adenosine)
- MYOCD (myocardin)
- PGLYRP1 (peptidoglycan recognition protein 1)
- PPP4C (protein phosphatase 4 catalytic subunit)
- IFIT5 (interferon induced protein with tetratricopeptide repeats 5)
- TIMCC (TIM double twin CX3C motif chaperone)
- RNF150 (ring finger protein 150)
- EIF2A (eukaryotic translation initiation factor 2A)
- MED27 (mediator complex subunit 27)
- PEMT (phosphatidylethanolamine N-methyltransferase)
- GXYLT1 (glucoside xylosyltransferase 1)
- C19orf81 (chromosome 19 open reading frame 81)
- INPP4B (inositol polyphosphate-4-phosphatase type II B)
- ZBTB7B (zinc finger and BTB domain containing 7B)
- TMUB2 (transmembrane and ubiquitin like domain containing 2)
- SYNGR2 (synaptogyrin 2)
- ZSCAN1 (zinc finger and SCAN domain containing 1)
- AP4B1 (adaptor related protein complex 4 subunit beta 1)
- SV2A (synaptic vesicle glycoprotein 2A)
- ZC3H12A (zinc finger CCCH-type containing 12A)
- PAWR (pro-apoptotic WT1 regulator)
- MPLKIP (M-phase specific PLK1 interacting protein)
- POLR3K (RNA polymerase III subunit K)
- INO80 (INO80 complex ATPase subunit)
- CCDC71 (coiled-coil domain containing 71)
- HLA-E (major histocompatibility complex, class I, E)
- UBE2D4 (ubiquitin conjugating enzyme E2 D4)
- SMYD2 (SET and MYND domain containing 2)
- MYL12A (myosin light chain 12A)
- GTF3C6 (general transcription factor IIIC subunit 6)
- STOML1 (stomatin like 1)
- CCDC160 (coiled-coil domain containing 160)
- TRAF2 (TNF receptor associated factor 2)
- RBMXL1 (RBMX like 1)
- KLHL26 (kelch like family member 26)
- LRRFIP1 (LRR binding FLII interacting protein 1)
- EEF1AKMT4 (EEF1A lysine methyltransferase 4)
- VAT1L (vesicle amine transport 1 like)
- DLEU7 (deleted in lymphocytic leukemia 7)
- PHETA1 (PH domain containing endocytic trafficking adaptor 1)
- POLE (DNA polymerase epsilon, catalytic subunit)
- BOC (BOC cell adhesion associated, oncogene regulated)
- ARVCF (ARVCF delta catenin family member)
- GPHN (gephyrin)
- PAK1 (p21 (RAC1) activated kinase 1)
- FAM13A (family with sequence similarity 13 member A)
- STRAP (serine/threonine kinase receptor associated protein)
- DDX46 (DEAD-box helicase 46)
- KCNC3 (potassium voltage-gated channel subfamily C member 3)
- ZNF34 (zinc finger protein 34)
- B3GNT2 (UDP-GlcNAc:betaGal beta-1,3-N-acetylglucosaminyltransferase 2)
- C10orf88 (chromosome 10 open reading frame 88)
- RSL24D1 (ribosomal L24 domain containing 1)
- NYAP1 (neuronal tyrosine phosphorylated phosphoinositide-3-kinase adaptor 1)
- PLA2G4A (phospholipase A2 group IVA)
- RAPGEF6 (Rap guanine nucleotide exchange factor 6)
- SET (SET nuclear proto-oncogene)
- PPM1A (protein phosphatase, Mg2+/Mn2+ dependent 1A)
- COX20 (cytochrome c oxidase assembly factor COX20)
- PTGDS (prostaglandin D2 synthase)
- PNMT (phenylethanolamine N-methyltransferase)
- RBBP5 (RB binding protein 5, histone lysine methyltransferase complex subunit)
- ITGA2B (integrin subunit alpha 2b)
- GTF2H5 (general transcription factor IIH subunit 5)
- CGGBP1 (CGG triplet repeat binding protein 1)
- OPRD1 (opioid receptor delta 1)
- NPAT (nuclear protein, coactivator of histone transcription)
- FBLIM1 (filamin binding LIM protein 1)
- CFAP298 (cilia and flagella associated protein 298)
- SLC25A11 (solute carrier family 25 member 11)
